Gene list: nomegestrol-5461
Species: Homo sapiens
Database: Harmonizome dataset CMAP Signatures of Differentially Expressed Genes for Small Molecules
Set type: small molecule perturbation
Association: gene-small molecule associations by differential expression of gene following small molecule perturbation
Measurement: gene expression by microarray

Increased expression (98):
- LILRB3 (leukocyte immunoglobulin like receptor B3)
- TNFRSF25 (TNF receptor superfamily member 25)
- GJB3 (gap junction protein beta 3)
- MAML3 (mastermind like transcriptional coactivator 3)
- OR2B6 (olfactory receptor family 2 subfamily B member 6)
- CLDN1 (claudin 1)
- ACRV1 (acrosomal vesicle protein 1)
- WNK1 (WNK lysine deficient protein kinase 1)
- FBXW7 (F-box and WD repeat domain containing 7)
- TTLL4 (tubulin tyrosine ligase like 4)
- SCUBE3 (signal peptide, CUB domain and EGF like domain containing 3)
- PITX1 (paired like homeodomain 1)
- KRT15 (keratin 15)
- SEC14L2 (SEC14 like lipid binding 2)
- HOXB2 (homeobox B2)
- TAPBP (TAP binding protein)
- DCAF4 (DDB1 and CUL4 associated factor 4)
- ADH1C (alcohol dehydrogenase 1C (class I), gamma polypeptide)
- NMT2 (N-myristoyltransferase 2)
- NDST1 (N-deacetylase and N-sulfotransferase 1)
- ANTXR1 (ANTXR cell adhesion molecule 1)
- HIC2 (HIC ZBTB transcriptional repressor 2)
- TAS2R10 (taste 2 receptor member 10)
- RPL23AP32 (ribosomal protein L23a pseudogene 32)
- ACACB (acetyl-CoA carboxylase beta)
- ALOXE3 (arachidonate epidermal lipoxygenase 3)
- CFHR4 (complement factor H related 4)
- SALL1 (spalt like transcription factor 1)
- TSPAN9 (tetraspanin 9)
- TRIL (TLR4 interactor with leucine rich repeats)
- SPEG (striated muscle enriched protein kinase)
- RIMS3 (regulating synaptic membrane exocytosis 3)
- DRD2 (dopamine receptor D2)
- GRIP2 (glutamate receptor interacting protein 2)
- GP6 (glycoprotein VI platelet)
- FST (follistatin)
- OR2H2 (olfactory receptor family 2 subfamily H member 2)
- SFTPB (surfactant protein B)
- EGFL7 (EGF like domain multiple 7)
- HOXA2 (homeobox A2)
- NEU3 (neuraminidase 3)
- FGFR1 (fibroblast growth factor receptor 1)
- NDOR1 (NADPH dependent diflavin oxidoreductase 1)
- NFKBIB (NFKB inhibitor beta)
- TRIM22 (tripartite motif containing 22)
- C3orf18 (chromosome 3 open reading frame 18)
- MAGEA5P (MAGE family member A5, pseudogene)
- ZNF639 (zinc finger protein 639)
- KLF6 (KLF transcription factor 6)
- ZDHHC8BP (ZDHHC8B, pseudogene)
- ZFTRAF1 (zinc finger TRAF-type and ring finger containing 1)
- IL1B (interleukin 1 beta)
- BMP2K (BMP2 inducible kinase)
- XIST (X inactive specific transcript)
- HPGDS (hematopoietic prostaglandin D synthase)
- MINDY2 (MINDY lysine 48 deubiquitinase 2)
- RMND5A (required for meiotic nuclear division 5 homolog A)
- NTF3 (neurotrophin 3)
- SLC7A9 (solute carrier family 7 member 9)
- SPTBN1 (spectrin beta, non-erythrocytic 1)
- MFGE8 (milk fat globule EGF and factor V/VIII domain containing)
- IL2 (interleukin 2)
- ZNF76 (zinc finger protein 76)
- RANBP3 (RAN binding protein 3)
- IFIT5 (interferon induced protein with tetratricopeptide repeats 5)
- PLAAT2 (phospholipase A and acyltransferase 2)
- IQCC (IQ motif containing C)
- LDLRAD4 (low density lipoprotein receptor class A domain containing 4)
- BAIAP3 (BAI1 associated protein 3)
- TAP1 (transporter 1, ATP binding cassette subfamily B member)
- GSTT4 (glutathione S-transferase theta 4)
- TYRP1 (tyrosinase related protein 1)
- AFF3 (ALF transcription elongation factor 3)
- PGLYRP4 (peptidoglycan recognition protein 4)
- EPHA1 (EPH receptor A1)
- GFI1 (growth factor independent 1 transcriptional repressor)
- CYP2C9 (cytochrome P450 family 2 subfamily C member 9)
- PXN (paxillin)
- PACS1 (phosphofurin acidic cluster sorting protein 1)
- SIGLEC7 (sialic acid binding Ig like lectin 7)
- TBC1D22A (TBC1 domain family member 22A)
- PRB1 (proline rich protein BstNI subfamily 1)
- VPS50 (VPS50 subunit of EARP/GARPII complex)
- IRF2 (interferon regulatory factor 2)
- VAC14 (VAC14 component of PIKFYVE complex)
- ZIC3 (Zic family zinc finger 3)
- LMF2 (lipase maturation factor 2)
- FOXG1 (forkhead box G1)
- IFT54 (intraflagellar transport 54)
- RGS12 (regulator of G protein signaling 12)
- SYNC (syncoilin, intermediate filament protein)
- MAP4 (microtubule associated protein 4)
- ACADS (acyl-CoA dehydrogenase short chain)
- ICA1 (islet cell autoantigen 1)
- KDM8 (lysine demethylase 8 (putative))
- PML (PML nuclear body scaffold)
- DOCK6 (dedicator of cytokinesis 6)
- PPFIBP2 (PPFIB scaffold protein 2)

Decreased expression (99):
ACTG2, APBB3, BIRC7, BRINP2, BST2, C10orf95, C1QTNF3, CAPN15, CCNT1, CES3, CLCN6, CNGB3, COPZ2, COQ8B, CRELD1, CXXC4, CYP1A1, CYP26B1, DGAT1, DIO1, DNAH17, DRC8, DSCAM, ELMO3, ETNK2,
EXD3, EXO5, FGD1, FLJ11710, GABRB2, GCNT2, GLRA1, GPR176, GPX2, GSTCD, GTF2A1, H1-5, H2AC14, H4C3, HOXA4, HOXC13, IL1RAPL2, IRF6, KCNF1, KIFC1, KLF7, KLHL21, KMT5A, LAMC3, LZTS3,
MACF1, MAGI1, MCOLN1, MRPS18C, NDUFAF7, NES, NRSN2, NT5E, OLFML2A, OR1G1, OVOL1, PDIA3, PGR, PICK1, PIK3R2, PLEKHS1, PRODH, PTK6, RASAL1, RHOBTB2, RIN1, RPGRIP1L, RPL10L, RUSC2, S100A9,
SAYSD1, SCHIP1, SCN10A, SCN1B, SEMA4A, SENP7, SIX1, SMA4, SMR3A, TAB1, TESC, TMEM158, TNFRSF14, TPCN1, TTLL1, UNC119, VEGFC, VIM, ZBTB44, ZDHHC14, ZNF16, ZNF197, ZNF446, ZNF813
